Organism: Homo sapiens
Source: CM4AI KOLF21J CRISPRi Gene Perturbation Atlas, Harmonizome

Up-regulated genes (261):
PCDHA8, IP6K3, P2RX1, FMO2, PRSS21, CPLX4, GZMM, ZNRF2, SSMEM1, KLHL35, CMTM2, C3orf80, FKBP1C, RIMS1, NTN5, CYP3A43, NDC80, RNF227, LMX1A, PNLDC1, LOC107986837, SLC5A4, BANF2, STAP1, FAM107A,
COLEC10, OR9Q1, CTSK, CLCF1, RAD50, ICAM5, HMOX1, MARCOL, PRPF3, SRGN, AGTR1, IFITM10, COX5A, FKBP9, SHISA3, GPR26, IL26, HUNK, IFI16, ANKRD53, GPR132, KLHDC8A, AKR7L, KRT17, ZNF492,
RNF39, MEIS2, B3GALT2, SLC41A3, TNFSF15, WNK4, PAX5, LRRC61, NOS1AP, NSG2, KCNN4, LIPF, BHLHA15, GLCCI1, APOC4, AANAT, CDK2AP2, PTGER1, SELE, MPL, CXCR6, A1CF, CXCR2, DEPDC4, CCR10,
PEBP1, LPIN2, DNAAF4, PTCD1, SLC22A11, CFAP52, LRIT3, ADAP1, HMGCS2, MYOM3, TCAP, TXNL4B, TMCO2, SPOCK2, HILPDA, XTBD1, RPS12, ARMCX1, TRIM31, AIDA, ASB17, ROBO4, WDR97, H4C14, C20orf144,
MYADML2, ACCSL, MRPL18, IFI27, COMP, PRDM6, TM7SF3, IL2RB, CLEC18B, FAM3D, SLC51B, PRDM16, TNFAIP3, GALNT9, SNX19, ALG10, C3, CCR7, SLA, MYL10, SRRD, SPATA31C1, N4BP2L2, SARNP, GTF2H1,
PRR35, RBM24, PPP1R14C, PABPC4L, MAMLD1, TIGD1, UBQLNL, CLC, CCDC166, MZB1, PCDH8, MMP10, OXT, GLUD2, ZNF107, TAS1R1, ZCCHC18, TBX15, GRSF1, GSTT4, SLC25A45, TMC2, SNAP91, SAMD7, TACR3,
ZSWIM3, SH3TC1, DCTN2, WFDC6, ZGLP1, SSTR5, MSH3, TPPP2, TMOD1, CHFR, GSC, IDI2, WNT16, TNR, CLEC19A, FMO3, CTTNBP2NL, EFCC1, ZC3H13, KCNA2, NCCRP1, CITED1, ABCG5, DCAF5, JAK2,
OLFML3, CTSA, VIT, PIK3R4, MESD, THSD8, GRIN3A, OSGIN1, CXCL1, CDHR1, TMDD1, CACNA1S, TERF1, ILKAP, SLC38A8, ASAP1, EPPIN, THEMIS, UMOD, SAXO5, UBAP1, PCDHB13, OXGR1, SOX12, EIF4E1B,
IGFBP2, CDC40, GLT6D1, IRS2, OVGP1, PAX9, CASS4, BTBD19, RHCG, OR2L2, NR1I3, GOLGA8N, LRRIQ3, NT5DC4, CD19, THPO, FABP12, DPRX, PEX5, GPR149, PFN2, CREG2, SLC22A23, PRTN3, UPK3A,
HLF, POU4F1, ASPG, HPR, MRPL10, ABI3, ALLC, HTR6, CFHR1, THSD1, P2RY13, NPAP1, SOWAHA, TBC1D3L, TRHR, ERICH4, C8orf89, ZNF503, ERVFRD-1, NKAIN2, NPTXR, PCDHGA2, GLYATL1B, OLFM3, KCNJ8,
TMEM255A, PRSS33, DHH, RASL11B, GPR68, CYP2C18, PLIN4, DLK1, NUTM2A, WAS, ADTRP

Silenced gene: SERPINB4
